# Fulvestrant_NCI-H661

Organism: Homo sapiens
Source: Harmonizome dataset Tahoe Therapeutics Tahoe 100M Perturbation Atlas
Set type: drug perturbation
Association: gene-drug perturbation associations by differential expression of gene following drug perturbation
Measurement: gene expression by RNA-seq

Fulvestrant perturbation in NCI-H661 cell line (Tahoe Therapeutics)

Increased expression (100):
- TSC22D2 (TSC22 domain family member 2)
- HSP90AB1 (heat shock protein 90 alpha family class B member 1)
- PUM1 (pumilio RNA binding family member 1)
- QKI (QKI, KH domain containing RNA binding)
- DYRK1A (dual specificity tyrosine phosphorylation regulated kinase 1A)
- NPM1 (nucleophosmin 1)
- RERE (arginine-glutamic acid dipeptide repeats)
- NOP58 (NOP58 ribonucleoprotein)
- HDAC9 (histone deacetylase 9)
- ZNF292 (zinc finger protein 292)
- ADAM9 (ADAM metallopeptidase domain 9)
- FNDC3B (fibronectin type III domain containing 3B)
- HNRNPA2B1 (heterogeneous nuclear ribonucleoprotein A2/B1)
- BAZ1A (bromodomain adjacent to zinc finger domain 1A)
- MKLN1 (muskelin 1)
- TRPS1 (transcriptional repressor GATA binding 1)
- KMT2E (lysine methyltransferase 2E (inactive))
- RLF (RLF zinc finger)
- RHEB (Ras homolog, mTORC1 binding)
- ZFAND3 (zinc finger AN1-type containing 3)
- ACSL3 (acyl-CoA synthetase long chain family member 3)
- NCKAP1 (NCK associated protein 1)
- ELF2 (E74 like ETS transcription factor 2)
- TRIO (trio Rho guanine nucleotide exchange factor)
- KDM3A (lysine demethylase 3A)
- KMT2C (lysine methyltransferase 2C)
- H1-0 (H1.0 linker histone)
- WDR43 (WD repeat domain 43)
- RPL4 (ribosomal protein L4)
- CDC73 (cell division cycle 73)
- GLS2 (glutaminase 2)
- TRA2A (transformer 2 alpha homolog)
- OSBPL8 (oxysterol binding protein like 8)
- MATR3 (matrin 3)
- BCLAF1 (BCL2 associated transcription factor 1)
- RBM39 (RNA binding motif protein 39)
- ANKRD33B (ankyrin repeat domain 33B)
- HNRNPU (heterogeneous nuclear ribonucleoprotein U)
- USP3 (ubiquitin specific peptidase 3)
- SUPT5H (SPT5 homolog, DSIF elongation factor subunit)
- CXADR (CXADR cell adhesion molecule)
- VAPA (VAMP associated protein A)
- EMP1 (epithelial membrane protein 1)
- TOP2A (DNA topoisomerase II alpha)
- EIF4G2 (eukaryotic translation initiation factor 4 gamma 2)
- PDS5B (PDS5 cohesin associated factor B)
- SFPQ (splicing factor proline and glutamine rich)
- ORC4 (origin recognition complex subunit 4)
- GPCPD1 (glycerophosphocholine phosphodiesterase 1)
- UBR5 (ubiquitin protein ligase E3 component n-recognin 5)
- TAF1D (TATA-box binding protein associated factor, RNA polymerase I subunit D)
- PABPC1 (poly(A) binding protein cytoplasmic 1)
- PPP1CB (protein phosphatase 1 catalytic subunit beta)
- RUNX1T1 (RUNX1 partner transcriptional co-repressor 1)
- ZNF217 (zinc finger protein 217)
- KAT6A (lysine acetyltransferase 6A)
- CENPF (centromere protein F)
- FBXO11 (F-box protein 11)
- FNBP1L (formin binding protein 1 like)
- HIF1A (hypoxia inducible factor 1 subunit alpha)
- PICALM (phosphatidylinositol binding clathrin assembly protein)
- MKI67 (marker of proliferation Ki-67)
- RAB1A (RAB1A, member RAS oncogene family)
- PTP4A2 (protein tyrosine phosphatase 4A2)
- MARCHF6 (membrane associated ring-CH-type finger 6)
- PRKDC (protein kinase, DNA-activated, catalytic subunit)
- SMG7 (SMG7 nonsense mediated mRNA decay factor)
- PPP4R1 (protein phosphatase 4 regulatory subunit 1)
- STRN3 (striatin 3)
- RBM33 (RNA binding motif protein 33)
- MED13L (mediator complex subunit 13L)
- CKAP5 (cytoskeleton associated protein 5)
- THBS1 (thrombospondin 1)
- H1-4 (H1.4 linker histone, cluster member)
- SRP72 (signal recognition particle 72)
- YAP1 (Yes1 associated transcriptional regulator)
- POLR2B (RNA polymerase II subunit B)
- YWHAE (tyrosine 3-monooxygenase/tryptophan 5-monooxygenase activation protein epsilon)
- IGF1R (insulin like growth factor 1 receptor)
- EIF4G1 (eukaryotic translation initiation factor 4 gamma 1)
- SRP54 (signal recognition particle 54)
- NAMPT (nicotinamide phosphoribosyltransferase)
- FXR1 (FMR1 autosomal homolog 1)
- HSPA5 (heat shock protein family A (Hsp70) member 5)
- URI1 (URI1 prefoldin like chaperone)
- HSPH1 (heat shock protein family H (Hsp110) member 1)
- SMCHD1 (structural maintenance of chromosomes flexible hinge domain containing 1)
- EIF3E (eukaryotic translation initiation factor 3 subunit E)
- RTN4 (reticulon 4)
- MCTP1 (multiple C2 and transmembrane domain containing 1)
- PUM2 (pumilio RNA binding family member 2)
- CALCR (calcitonin receptor)
- G2E3 (G2/M-phase specific E3 ubiquitin protein ligase)
- PHLPP1 (PH domain and leucine rich repeat protein phosphatase 1)
- FUBP1 (far upstream element binding protein 1)
- PAWR (pro-apoptotic WT1 regulator)
- ABI2 (abl interactor 2)
- AHNAK (AHNAK nucleoprotein)
- CDC14A (cell division cycle 14A)
- NEK7 (NIMA related kinase 7)

Decreased expression (100):
- VIM (vimentin)
- TMSB10 (thymosin beta 10)
- COL11A1 (collagen type XI alpha 1 chain)
- GAPDH (glyceraldehyde-3-phosphate dehydrogenase)
- CADM2 (cell adhesion molecule 2)
- IMMP2L (inner mitochondrial membrane peptidase subunit 2)
- PTMA (prothymosin alpha)
- RPS16 (ribosomal protein S16)
- RPS6 (ribosomal protein S6)
- HCN1 (hyperpolarization activated cyclic nucleotide gated potassium channel 1)
- COL5A2 (collagen type V alpha 2 chain)
- CDH6 (cadherin 6)
- RPL35A (ribosomal protein L35a)
- ERBB4 (erb-b2 receptor tyrosine kinase 4)
- CTNNA2 (catenin alpha 2)
- CTNNA3 (catenin alpha 3)
- CDH10 (cadherin 10)
- PCLO (piccolo presynaptic cytomatrix protein)
- B2M (beta-2-microglobulin)
- RPS8 (ribosomal protein S8)
- RPS19 (ribosomal protein S19)
- MDK (midkine)
- ISG15 (ISG15 ubiquitin like modifier)
- ENO1 (enolase 1)
- PCDH9 (protocadherin 9)
- UACA (uveal autoantigen with coiled-coil domains and ankyrin repeats)
- P4HA1 (prolyl 4-hydroxylase subunit alpha 1)
- LDHA (lactate dehydrogenase A)
- HSPB1 (heat shock protein family B (small) member 1)
- RPLP1 (ribosomal protein lateral stalk subunit P1)
- RPL9 (ribosomal protein L9)
- COL1A2 (collagen type I alpha 2 chain)
- PFN1 (profilin 1)
- PGK1 (phosphoglycerate kinase 1)
- ACTG1 (actin gamma 1)
- PARD3B (par-3 family cell polarity regulator beta)
- RPL31 (ribosomal protein L31)
- S100A9 (S100 calcium binding protein A9)
- TPT1 (tumor protein, translationally-controlled 1)
- FTL (ferritin light chain)
- SLC5A3 (solute carrier family 5 member 3)
- RPL37A (ribosomal protein L37a)
- LRRC4C (leucine rich repeat containing 4C)
- WSB1 (WD repeat and SOCS box containing 1)
- RPS3 (ribosomal protein S3)
- NCAM2 (neural cell adhesion molecule 2)
- RPL12 (ribosomal protein L12)
- PPDPF (pancreatic progenitor cell differentiation and proliferation factor)
- RPL19 (ribosomal protein L19)
- MEIS2 (Meis homeobox 2)
- ZC3HAV1 (zinc finger CCCH-type containing, antiviral 1)
- RPS21 (ribosomal protein S21)
- RPL36A (ribosomal protein L36a)
- NUCKS1 (nuclear casein kinase and cyclin dependent kinase substrate 1)
- MYL12B (myosin light chain 12B)
- RPS27 (ribosomal protein S27)
- RPL23 (ribosomal protein L23)
- IRF2BP2 (interferon regulatory factor 2 binding protein 2)
- MRPS6 (mitochondrial ribosomal protein S6)
- RAI1 (retinoic acid induced 1)
- MARCKS (myristoylated alanine rich protein kinase C substrate)
- CSMD3 (CUB and Sushi multiple domains 3)
- CNRIP1 (cannabinoid receptor interacting protein 1)
- BNIP3 (BCL2 interacting protein 3)
- RPL11 (ribosomal protein L11)
- EIF1 (eukaryotic translation initiation factor 1)
- MT2A (metallothionein 2A)
- COL3A1 (collagen type III alpha 1 chain)
- HS3ST5 (heparan sulfate-glucosamine 3-sulfotransferase 5)
- RPL37 (ribosomal protein L37)
- ZFP36L1 (ZFP36 like 1 zinc finger CCCH-type)
- RPS12 (ribosomal protein S12)
- FBXO17 (F-box protein 17)
- N4BP2L2 (NEDD4 binding protein 2 like 2)
- RAD51B (RAD51 paralog B)
- LOC112694756 (uncharaterized LOC112694756)
- DOCK5 (dedicator of cytokinesis 5)
- EIF4G3 (eukaryotic translation initiation factor 4 gamma 3)
- GPC3 (glypican 3)
- TUBA1B (tubulin alpha 1b)
- IGF2BP3 (insulin like growth factor 2 mRNA binding protein 3)
- RBMS3 (RNA binding motif single stranded interacting protein 3)
- ANKRD12 (ankyrin repeat domain 12)
- S100A10 (S100 calcium binding protein A10)
- NRG1 (neuregulin 1)
- YWHAB (tyrosine 3-monooxygenase/tryptophan 5-monooxygenase activation protein beta)
- RPL30 (ribosomal protein L30)
- TENM2 (teneurin transmembrane protein 2)
- RPLP0 (ribosomal protein lateral stalk subunit P0)
- SNX6 (sorting nexin 6)
- TENM3 (teneurin transmembrane protein 3)
- RNF213 (ring finger protein 213)
- APOE (apolipoprotein E)
- PPIG (peptidylprolyl isomerase G)
- VPS13B (vacuolar protein sorting 13 homolog B)
- RPS13 (ribosomal protein S13)
- LRCH3 (leucine rich repeats and calponin homology domain containing 3)
- SIPA1L3 (signal induced proliferation associated 1 like 3)
- GBE1 (1,4-alpha-glucan branching enzyme 1)
- TMTC2 (transmembrane O-mannosyltransferase targeting cadherins 2)
